Nephronal Pluripotent Renal-Vesicle Formation GSE75711 2
Homo sapiens, Enrichr library RNAseq Automatic GEO Signatures Human

Study: GSE75711
Set type: genes differentially expressed between conditions of a GEO RNA-seq study

Up-regulated or higher (250):
RHOBTB3, TRMT9B, STT3B, MXRA8, RNF43, ZNF664, OXR1, RDH10, KDM5D, MXRA5, ANXA2, KIAA1217, PALM, TBC1D9, TNC, HIPK3, SERINC5, LTBP1, NRIP1, CCNG2, HAS2, PPARA, BMF, KREMEN1, PDCD4,
MTUS1, SESN3, DOCK9, FN1, FKBP9, LCP1, CEMIP2, H6PD, TP53INP1, MED13L, ADAMTS1, EGFR, TTLL7, EFNB2, ARHGAP29, FREM2, KIF13B, SFT2D2, CYRIA, IGDCC3, ATP8B1, ATP11B, RAI1, IRX3, LNPEP,
PPP2R3A, SH3BGRL2, ELF1, ITGA9, SEMA3D, AHNAK, RPS4Y1, MYH14, ZKSCAN1, SCUBE3, AMOTL1, FUT4, TRANK1, CCBE1, GAS7, AGO4, ZNF518B, SLC16A10, FAM89A, SORT1, ZNF704, SLC7A2, MEIS2, AKAP9, TINAGL1,
MXRA7, IGFBP7, TBX3, SERTAD2, MRTFB, IFI16, TXNIP, ATP2B4, XPR1, TSPAN13, PIK3R1, PCDH7, FZD1, CTNND2, CLDN4, ADGRG1, MYO5B, WLS, POPDC1, GOLIM4, KIF26B, PHC2, SEMA3C, CDH2, SNCA,
MBNL2, CNTN4, CRB2, GREB1L, DSC2, RP11-371A22.1, CADM1, SYDE2, PLXNA2, CPE, TMTC2, IRF6, JCAD, MDK, ADGRG6, PDE3A, MIMS2, FUT8, COL2A1, TANC2, FREM1, TANC1, RHOU, MMP11, SUSD1,
CDK6, MSX2, KCNV1, ZNF385A, EPHB3, CPLANE1, TNRC18, PLEKHG1, ITPRID2, ROR2, LAMB1, MEIS1, MET, MEST, TAB3, PEG3, CD99, SIPA1L2, PERP, CASTOR3P, EPHA4, FERMT1, PCDH17, FLRT3, ZNF677,
RTL5, SDK1, SEMA5A, CACNG4, EXPH5, SKAP2, LYPD6, TNFRSF19, POGLUT3, MYOF, SULF2, BCAM, DLK1, SMTNL2, ARL4C, DAB2, RARB, APCDD1, VIM, AGPAT3, STOM, BAMBI, COL21A1, TCAF1, FRMD4B,
ENC1, DSP, GLI3, CTSO, MAN1A1, UTRN, PRTG, TP63, TLCD4, H1-0, ZNF521, EFEMP1, TACC1, CDON, SDK2, NHSL2, KCNJ2, ACP3, DLC1, FOXO3, CAST, ADAMTS18, TET2, SACK1B, FBN2,
IGFBP5, LRP2, P3H2, BMP7, SYNPO2, GRHL1, LAMA1, GASK1B, ARL6IP5, FAT4, ENTPD4, ZNF703, ATP2B1, ALCAM, AMOT, REC8, CD47, GDF6, B4GALT1, TRIL, NEDD9, GPC3, TTC3, SLFN5, IKZF2,
SUCO, PKP2, CXXC4, RCSD1, HAPLN1, LRRC1, PDGFC, IGSF3, NBPF15, ARHGAP28, TNS3, UNC5C, ARRDC3, TFAP2A, SEMA3A, ZFHX3, PLXDC2, SCARB2, KDM6B, RBMS3, EVA1A, MAN1A2, HHIP, SVIL, MACROH2A2

Down-regulated or lower (250):
AARS1, AASS, ABHD12B, ACTB, ACTN1, ADD2, ADM, AEN, AK4, ALDH1B1, ALDOA, ALPL, ANOS1, ARAP3, ARHGAP45, ARHGEF40, ATAD3B, ATP1A2, ATXN3, AURKB, B3GAT1, B3GNT7, BEND4, BEX1, BOP1,
C11orf98, C1QBP, CA11, CACNA2D2, CACNG7, CAD, CALB1, CBR1, CBS, CCDC86, CCN2, CDC20, CHAF1A, CKMT1B, CLN8, CLU, CLUH, CNMD, CNN2, COL9A3, CRIPTO, CRMP1, CTSC, CYCS, CYP2S1,
CYP51A1, DDX39A, DHCR24, DHX37, DKC1, DNAJB5, DNMT3B, DPPA4, DPYSL3, DUSP6, EIF3B, EIF4EBP1, EIF5A, EMD, EME2, ENO1, EPHA1, ETS1, ETV4, FARSA, FGFR1, FHDC1, FKBP4, FLT1, FLVCR1,
FOXH1, FRAT2, FUS, FXYD5, GABRB3, GFPT2, GPATCH4, GPC4, GPI, GPM6B, GPR176, GRIPAP1, H2AZ1, HAS3, HHLA1, HMGA1, HNRNPAB, HSPA8, HSPE1, IER2, IFITM1, IGFBP4, IGSF1, IPO4, ITGA7,
ITPK1, JADE1, JARID2, KIF1A, KLHL4, KPNA2, L1TD1, LDLR, LIN28A, LONP1, LRRK1, MAP7D3, MARS1, MCM5, MCM7, MEPCE, MFGE8, MID1IP1, MMP24, MMP25, MTHFD1, MYBBP1A, MYC, N4BP3, NANOG,
NAP1L3, NAT10, NCDN, NES, NFE2L3, NLGN4X, NOP16, NOP2, NOP56, NQO2, NR6A1, NUCLEOLIN, NUDC, OTX2, PAPSS2, PCDH1, PCK2, PCYT1B, PDZD4, PELP1, PES1, PFAS, PFN1, PGAM1, PHC1,
PHC1P1, PHGDH, PIF1, PIM2, PIMREG, PIPOX, PLA2G3, PLCB3, PLP1, PMAIP1, PNP, PODXL, POLR1G, POLR3G, POU5F1, PPAN, PRDX1, PRPS1, PTMA, PUS1, PYCR1, PYCR2, RARRES2, RASL11B, RBM14,
RBPMS2, RCC2, RPL39L, RPS26, RRM2, RRP1, RRP12, RRP9, RRS1, SALL2, SAMHD1, SEPHS1, SFRP1, SH2B3, SHC1, SHMT2, SLC16A1, SLC1A5, SLC29A1, SLC39A14, SLC3A2, SLC6A8, SLC7A3, SLC7A5, SLC7A8,
SMPDL3B, SMS, SNRPN, SPRY4, SQLE, SRM, SRRT, SRSF2, SYNGAP1, TARS1, TCF7L1, TENT5B, TERF1, TFE3, THY1, TIMM44, TIMM50, TKT, TMEM132B, TNIK, TNNT1, TOMM40, TPM2, TRIM65, TRMT1,
TUBA4A, TUBB2A, TUBB2B, TUNAR, TXLNG, UBA1, UCHL1, UGP2, UNC13A, UNG, USP44, UTP14A, VASH2, VAT1L, VCL, VRTN, WARS1, WDR4, WDR74, YARS1, YWHAH, ZFP42, ZNF589, ZSCAN10, ZYX
